Gene set: FAM241B
Species: Homo sapiens
Database: Harmonizome dataset CM4AI KOLF21J CRISPRi Gene Perturbation Atlas
Description: family with sequence similarity 241 member B (NCBI Entrez Gene Database, 219738)
Set type: gene perturbation
Association: gene-gene perturbation associations by differential expression of gene A following perturbation of gene B
Measurement: gene expression by RNA-seq

Increased expression (246):
ZNF285, PTGDS, NLRP10, NLRP6, SLC6A3, CRB1, GOLGA6L7, WFDC8, ADAM8, SLC52A1, FAM107A, SAG, SPNS2, MRPL53, GPR12, TSGA10IP, CIMIP4, MEIS1, RSPH1, SERPINB3, SPATA31H1, ZNF99, LIPK, GJA5, TMPRSS11D,
PRICKLE4, KLF17, SPINK6, KNG1, OLAH, SP5, CSRP3, NDRG1, SLC6A2, P2RY6, SLC22A14, ROBO4, SCGB3A1, LRG1, CD163, RFTN2, WNT8B, PTK6, LHX1, JCHAIN, MYO1A, GALR3, MAS1, LVRN, SLC10A5,
RGPD4, OSR2, SH2D5, GJB1, OR2J3, SLC22A13, LYVE1, OLIG2, SULT1A4, SIGLEC7, SUSD2, C1orf146, SLC10A6, LOC124900192, DEFB131B, MPIG6B, CABCOCO1, CCDC198, TMEM275, HTD2, PHF24, UNC93A, ROPN1L, ADGRG7, DNAAF6,
DEFB131A, CIMIP2B, CIROZ, DRC5, PNMA6F, SMIM32, CIMAP1D, LOC124902436, ZNF593OS, SRARP, H3C14, ACER1, STMN4, MLN, PLEKHD1, PRR18, TLR5, TLR7, ZIC4, UROC1, H4C15, GOLGA6L4, VSX2, OR5H2, C7,
IL1R1, APOBEC3A, TMPRSS4, MYEOV, SPATA22, TBX10, OR7D2, MLANA, UGT2A1, ASIC5, GPR85, OR2A1, CMPK2, RGS11, OPRK1, HCRT, DQX1, SERPINB13, GCOM1, F2RL2, CPA2, APOC2, HUS1B, TMEM132E, LRRC46,
POU3F2, ACKR1, PTGDR, TSPAN32, KRT14, GBA3, OR9Q1, SMIM22, LRRC32, APOH, CCDC27, MCCD1, AGXT2, GPR150, LMX1A, ACSS1, TMEM255A, BTG4, GOLGA8K, GOLGA8H, GCNT3, SLC36A3, ITGAX, IGIP, SLC25A31,
ST6GALNAC1, LYL1, IL1A, TEKT2, FBXO40, CWH43, SAMD7, AMN, DMRT2, SLC38A8, MYF6, CCDC87, TAS2R43, POPDC2, C5orf46, OR2B6, NLRP9, LOXL4, NRGN, CD226, RP1, MRGPRX3, TSSK1B, PSD2, SPDEF,
NR2F1, CCDC83, TGM7, ITPKA, CIB4, BIN2, LCP2, CD80, PRAP1, PXT1, EBI3, BCAN, PIERCE1, SYPL2, GNAT2, KLK4, SGCG, CBX6, MAPKAPK3, NEBL, PSKH1, ZNF559, PARL, TRPV1, MTFP1,
CHST6, LPP, LMAN2L, CYP3A43, TNIP2, MRPS12, SEC23A, SYNM, PLCL1, RARS2, CYSRT1, TXNDC11, SLC39A14, KLRG1, PFKFB4, PKHD1L1, STK38, SUPT3H, MEST, LTA4H, DOLK, ZNF2, RILPL2, CNKSR3, LRIG2,
MAIP1, SYAP1, FRA10AC1, GALNT6, TARBP2, CCDC177, EIF2S3, CLIC5, DNAAF19, CORIN, ENTPD3, F13A1, CDKL4, LGALS9, SFXN3, COL15A1, GJA4, RAPGEF4, NRF1, CLGN, MCUB

Decreased expression (107):
CLUL1, PHYHIP, CFAP53, CR1, CIMAP3, KCNJ8, ASB14, TRIM73, SLC12A1, ITIH2, PRSS22, FXYD3, TBPL2, NOD2, HHEX, PEAK3, VEGFD, H4C1, MYZAP, RAB36, C1QL3, ZAN, MEX3B, HSP90AB1, EFHB,
OR2A7, PCDHGB1, CDHR4, CXCR5, TMEM139, EXD1, TMEM61, CEL, CRHR1, PSKH2, GABRR2, PLCD4, FLNC, MED19, ZBTB35, TTC9C, SMARCD2, FAM241B, MYCL, STK4, IVNS1ABP, ERP44, TUSC3, TNIP1, ERN2,
PROK2, CFAP44, LACTB, NTMT2, INPP1, LRRC3, FNDC5, CD200R1, ARL15, STC1, NDUFV3, AAMP, EHHADH, LIPT2, ENDOG, YTHDC1, SFMBT1, CACNA2D3, IRF6, KCTD11, MSR1, CBFA2T3, SYNJ1, NPAS3, PHC1,
SMAD9, ING2, ZHX1, KBTBD12, KCNQ4, ZNF385B, TOLLIP, FOXO3, SLC3A1, ERLIN1, CHRNA4, SLC35G2, CMYA5, ANAPC13, COG3, CHCHD1, PCYT1B, LURAP1, CAMLG, GHRL, NBPF19, SNAPC2, DNAJA2, DDB2, ZSCAN30,
WDR18, CAV3, ADAT2, WAC, TACR3, RAB28, GABARAPL1
